# A549 RUCAPARIB 10UM 72H

Organism: Homo sapiens
Source: Enrichr library Sciplex Drug Perturbation Signatures 2025
Set type: genes differentially expressed after treatment with a drug or compound
Resource: https://jaspar.elixir.no/

Up-regulated or higher (500):
MUC5B KIAA1217 MSI2 GIT2 HNRNPC GCLM TGFBI SEC63 LUZP1 PLS1 UNC5D ACACA NPLOC4 TP53 TTC28 ARHGEF28 RNF19A PCBP2 NUFIP2 ZFR LRRFIP1 BMPR1B SP3 QRICH1 ARHGAP12
RBM39 TNPO3 SAMD4A CHORDC1 SLC19A3 ATP1B3 TAX1BP1 UBAP2 IPO7 CLMN MARCHF7 IGF2R RALGAPA2 BIRC6 DDIT3 ABTB2 MTCL1 COL4A5 MORF4L2 SLC23A1 TMEM263 TTC7B CSGALNACT2 GPR137B ENSA
PRKRA PTPN12 LIMS1 CHN1 GCNT2 TRPM7 BMERB1 GPHN DHX32 ATP9A MPZL1 CLIP2 LITAF NRP1 LRPPRC METTL16 BAZ2B RBPMS CALU SH3KBP1 DYNC1H1 FGD6 TMEM123 JMJD1C RAB21
EML4 NTN4 CHD1 PARP4 NEB RNASE3 WDFY1 UBE2G1 PAPSS2 SEL1L3 EFNA5 PLCB1 TBC1D8 TM4SF20 ASXL1 TLE1 PSAT1 IL6R CCDC91 KLHL5 ABCC4 ARIH1 UTRN RAI14 FAR1
YIPF4 RREB1 PHF20 WAC DENND5A GCC2 FLVCR1 PDZD8 BICC1 RHOBTB1 PDIA5 ZMYM2 AVL9 FBXO11 PCDHB16 DCP1A CRY1 AGFG1 RAPH1 ABCC2 MTHFD2 PRKD3 MYO1D EPB41 GBE1
PLPP1 SLA2 CAPZB PATJ CBFA2T2 DGKH LANCL1 MED13 NRG1 SSR1 PTPRS ZFHX3 CYP2S1 KIF13A IGFBP4 TULP4 HMBOX1 ITCH MTHFD1L PSMF1 BMP6 REV3L PCSK6 MAGI2 PLD5
PDCD6IP SOD2 NT5C2 PAQR5 CTSL SERINC1 ATRN DLGAP3 TMEM165 SH3PXD2A USP49 PLCB4 TGFB2 HS2ST1 AKR1A1 MSN ACBD6 ASCC1 RHPN2 GPD2 SLC39A11 DNAAF9 OSMR TFPI SIM2
PTPRJ FGFR1 NR2C2 CASK PLIN4 CRTC3 PHACTR4 USP3 CP GLG1 RASEF TRPC4AP LYN HKDC1 MGAT5B USP34 IFT81 ITGB5 TTC3 MROH1 BCAS3 RARRES1 SLC7A1 DCBLD2 ADAM17
ATP13A3 LDLRAD4 TMEM135 AOPEP GPATCH2L CYFIP2 PDGFD CDK13 PTGS2 ABLIM1 SLC7A11 ABCC1 P2RX4 LONRF2 TACC2 NSMAF EDARADD SMCHD1 LAMC1 ARHGAP26 CYRIB DTD1 ZNF644 PPARG RBFOX3
ATP2B1 SCD NF1 BAIAP2L1 CNKSR2 BICDL1 RAP1GAP2 DOCK1 NFE2L2 TNRC6B SCAF8 KDM5B CHPT1 PRKAA1 OSBPL1A GPCPD1 FAM193A EEF1D DENND4A MDM2 CYB5B ABCA1 DOCK5 KIDINS220 NFKBIZ
ZNRF1 SMC5 NTMT1 ARHGAP5 KYNU FOXK2 FAM107B NAV3 GOLGB1 CNKSR3 ATP2A2 DNM3 PUM2 SMOX TANC2 OPHN1 ANKMY1 ELOF1 CUX1 NCOA6 GABPB1 ARL4C LAMB1 USP54 RELB
AHCTF1 PAPPA SNAP25 NPAS2 ITGA2 TJP1 SRPK2 CD63 PILRA MAP3K2 DYRK1A ASPH HEATR5A THUMPD2 EVI5 TMEM87A ERN1 GFPT1 CDH17 ARMC8 NR4A1 LMNB2 THSD4 SELENOF CST1
PLPP3 IMMP2L RAB6A GEN1 SPG21 FN1 STX3 MAP4K4 NR3C1 SMURF2 RNF13 MLPH UBR5 RICTOR FOXN2 URB1 ATXN10 PSEN1 TMOD3 DNAJC12 EP400 GPAT3 PIN4 AMBRA1 CYB5D2
UBAP1 SUSD1 ADNP MFHAS1 APLP2 BLTP3B NFAT5 DSCAML1 DSCAM ELMO1 RABGAP1 NUAK1 NCOA3 ARL8B MAP1B MIA3 DTNB PPP3CA SREBF2 GON4L SH3D19 TTC39C RALGAPB MYO1B ATAD2B
TOR1AIP1 EPS8 SCMH1 WTAP PPP2R3C CSNK1A1 AKT3 PAFAH1B1 TMC5 PCBD2 FNDC3A GALNT15 CFDP1 SEPTIN9 PPP1R12A REPS1 MAP3K5 ODR4 UNC13A ECPAS ITSN2 SLC17A5 PNPLA6 IRAK2 LPGAT1
UBAP2L CD44 PMEPA1 FOXO1 NSRP1 YAF2 CD55 PCNX1 PHF12 FAM13B RAB10 USP4 EEPD1 MRC2 EVA1C CNTNAP3B BTBD7 TSPAN14 JAK1 EGLN1 IBTK DUSP16 USP53 RRBP1 ENAH
FHIT WDR26 ELL2 THOC2 RAB27B LRMDA TMEM156 TMEM44 TTC1 SREBF1 SNTB1 ITGB4 SIRT1 WDR33 ARID1A CSNK1D FMNL2 YWHAG CAMSAP2 KCMF1 DDI2 TMC7 CFH NFX1 ASAH1
HSPA5 TAPBP UBE2Q2 KLHL24 TAOK3 INO80 ARFGEF3 PLAUR BICD1 AAGAB RAB1A CHKA WWP1 SRSF4 UCHL1 HUWE1 LHFPL2 SMAD2 TP63 ATXN2 TBC1D1 TMEM164 SYNE2 RAB7A PLA2G4A
ESYT2 MYO9B GOSR1 MEF2A SEMA3A HEATR1 RNF38 CA12 ABHD3 CANX NCEH1 RAPGEF2 AKAP12 CBL MAPK8 TSG101 AIFM2 RNF10 PLEKHH2 AFF4 OPA3 SHLD1 NRF1 PSMA5 TM9SF3
SLC4A7 MAP7 LRCH3 UBE2D2 ALCAM GRAMD1B USO1 ZNF33A FBXW11 ZNF148 ALG8 CXXC1 NT5DC3 SPAG9 RNASEH1 SHANK2 RHEB RNF115 MAP2K4 FUBP3 MCU MGAT5 PI4KA STK38L DENND4C

Down-regulated or lower (500):
MKI67, CCND1, NOP56, SLC41A2, PDE7B, GNAQ, HP1BP3, TRAPPC12, TFCP2, ZMIZ1, ITGB1, ST6GAL2, MAP3K13, LARGE1, RANBP17, FTL, PABPC1, RNFT2, LAMA5, SET, ASAP1, UBE2K, S100A6, PHYKPL, MAPKAP1,
PAWR, RPL10A, TXNRD1, FZR1, TPX2, PRPF4, IQGAP2, PHIP, HACL2, DIS3L, RPL19, SGCD, PCLO, HNRNPUL1, HDAC8, FBXL4, TRIM28, LASP1, INPP4B, ACTG1, POLA2, PBX3, PLCH1, OAZ1, FOXP1,
KRT18, SIPA1L3, RABL6, BRIP1, MAP3K14, UBB, RPL32, TOP2A, SUPT3H, POLA1, PHF21A, NSMCE2, SMAD3, UBTF, MRPS34, AHNAK, MYO19, HNRNPU, TPCN1, EHBP1, COL5A2, ZNF609, ANXA2, ALDH3A1, NIBAN2,
ZNF146, CASP8AP2, FOSL1, BASP1, MED13L, RGS3, TRIM44, MEGF9, ABCA3, MRE11, CARHSP1, FUS, NUDC, CDC27, RAD18, CLN6, NTS, COL26A1, MDH2, JUP, GOLPH3, SND1, STIP1, ATRX, AKR1C2,
HERC4, IGF2BP1, ANO10, DIP2B, GAPDH, SLC1A5, TOMM40, LMNA, PROCR, CDC42BPA, TM4SF1, ZC3H3, ATP1B1, VKORC1L1, PHB2, TNFRSF10B, MAML2, CAMKMT, ASAP2, EIF4G1, UGDH, AKR1B10, CYFIP1, ACIN1, CENPB,
ARHGAP24, RPL37A, NAP1L1, FAU, RHOF, SSH2, KNL1, FANCI, HLTF, RPSA, ZBTB20, EXOC4, SMG1, ZNF652, ZNF710, S100A10, TBX18, MTHFD1, CKAP4, LOC112694756, EPN2, TMSB4X, VPS72, BAZ1B, GSTCD,
AKR1C1, DENND5B, SPATA7, SLC22A23, UBL4A, NUCKS1, HNF1A, SERPINA2, NBR1, RSL1D1, ZNF217, FBXL20, TNPO2, TRIM33, DHDDS, GRB2, EXO1, RNF130, AFG2A, EIF2AK1, EIF3I, EPB41L5, BNIP3L, PKM, NAP1L4,
AGR2, RPS2, SMIM44, TENT2, RPS3, CSGALNACT1, GRAMD1A, PIGN, ADD1, MARK2, YBX3, LARP1, PBX1, POLR2L, CWC27, DIAPH1, DAPK1, CCNI, ERMP1, CALR, RAN, ZCCHC7, ACSL3, CORO2A, PLEKHA7,
RBMS1, PALB2, PDE10A, CNTN1, BRCA1, STK38, SLC5A11, SARS2, RBMS2, CAVIN1, KLHL8, KPNB1, METTL2B, MARCHF6, AP1M2, SON, C2CD3, VGLL4, KIF18B, NONO, UBR4, NHSL3, CCDC6, APTX, TBC1D22A,
LDHA, PFN1, NQO1, GALNT10, ROCK2, GTF2IRD1, SRGAP1, POTEF, RNF103-CHMP3, ARHGAP18, NOL9, SNRPD2, PCDH9, PHACTR2, PPP1R9A, GALM, ARHGAP35, CEACAM6, RPL27A, KRT81, TPT1, CYP24A1, AP2S1, HSP90AA1, CADM2,
HNRNPA2B1, AP3B1, MYO1E, CERS6, RPL5, LTBP3, RASAL2, LGR4, TMCC1, EXT1, NEIL3, SETD5, CELSR1, GTSE1, CLNS1A, MLLT3, RPL18, AHCYL2, HSP90AB1, ANKRD30A, PARD3, USP33, P4HB, EPHX1, KPNA3,
PSME4, WWOX, DCAKD, TUBA1B, DNAJC5, R3HDM2, GPAA1, RPL3, EZR, KRCC1, DCAF7, SMARCC2, H1-10, G3BP2, ARRB1, FLNB, RARB, RPS29, ANKH, NSD3, ARB2A, RPL4, DIAPH3, MACF1, MIS18BP1,
PRELID2, UPF2, TCF7L2, EEF2, LPP, UBE2J2, RUFY1, TENT4A, RPS15, KRT8, CLTC, TMBIM6, CDS2, RRP1B, SMC4, NFIA, APBB2, PRPF40B, HSP90B1, ALDH1A1, COMMD10, STAG2, PPME1, PACS1, AK3,
EIF5AL1, B4GALT5, ZRANB3, TM7SF3, SERPINE1, AKR1C3, U2SURP, CPLX2, MEIS2, PDE3A, TUFM, RPL30, B4GALT1, TPI1, RPL13A, TAGLN2, ANAPC16, KIF3B, MBD5, BRD3, NUP107, TXN2, POLK, TLN1, PRKCE,
RPL27, MARCKS, ELF2, CMTM6, CALM1, CPNE8, FAF2, RAD21, TMSB10, SNRPB, PTMA, SLC7A5, HACD2, WDR70, ARID4B, NUP153, KHDC4, PPIG, UBA6, USP24, RBL1, SLC35B4, RTN3, TM4SF4, CMIP,
CLU, CDC25C, PTGES3, CRIM1, KRT7, BCL2L1, CADM1, DIS3L2, ECT2, PTGR1, ANTXR1, ADGRG6, YWHAZ, FADS2, NCAPD2, EDN1, XPR1, GPBP1, LMNB1, PLXNA2, TUBB, BPTF, ZNF518A, IQGAP1, PAN3,
ENO1, CACNA2D1, TMEM245, PA2G4, ANAPC11, DDX23, RFWD3, TPM4, TAF15, FANCA, MUC5AC, ANKS1A, TMPO, FBXO17, PTMS, ZNF367, TGOLN2, IGF1R, WWC1, NEDD4L, PRKDC, ELF3, ASPM, MRPS11, DST,
SPRED2, NFIB, TNPO1, COX8A, MRTFA, RECQL, SFXN5, ARTN, RAP1B, FTH1, NDUFB2, TMTC3, PUM3, FLNA, TBC1D5, AQR, PDE4D, KNTC1, ACTN4, ANXA1, NUP155, BCL2L13, IL6ST, HSPG2, HSDL2,
CCNY, PLEC, PSME3IP1, GPC6, CACNA1D, AUP1, CLEC16A, GULP1, SRGAP2, RNF213, KDELR1, RPS6, RTN4RL2, RBM47, CTPS2, GPX2, RPS5, SLC7A7, C5, WDR62, GTF2B, RBM25, ADCY9, PRRC2C, NOLC1,
MYO10, SINHCAF, MAGI3, SH3RF1, CENPF, MLEC, PDE4B, GNPDA1, SLC3A2, FARS2, TNKS, PSMA4, AGAP1, CARMIL1, MTUS1, MAML3, ABTB3, MGME1, ZKSCAN1, BBX, ZFP36L2, SQSTM1, NRIP1, P3H4, GPRC5A
